Organism: Homo sapiens
Source: Enrichr library LINCS L1000 Chem Pert
Set type: genes differentially expressed after treatment with a drug or compound
Resource: https://clue.io/

Up-regulated or higher (40):
- DLEC1 (DLEC1 cilia and flagella associated protein)
- TMEM161A (transmembrane protein 161A)
- MLN (motilin)
- ARPP19 (cAMP regulated phosphoprotein 19)
- ASB4 (ankyrin repeat and SOCS box containing 4)
- FAM131B (family with sequence similarity 131 member B)
- CYP1A2 (cytochrome P450 family 1 subfamily A member 2)
- PPT1 (palmitoyl-protein thioesterase 1)
- L1CAM (L1 cell adhesion molecule)
- APOBEC3A (apolipoprotein B mRNA editing enzyme catalytic subunit 3A)
- MBD3 (methyl-CpG binding domain protein 3)
- RAB11B (RAB11B, member RAS oncogene family)
- CERS4 (ceramide synthase 4)
- ATP5F1D (ATP synthase F1 subunit delta)
- ANXA2P1 (annexin A2 pseudogene 1)
- FSD1 (fibronectin type III and SPRY domain containing 1)
- CDK10 (cyclin dependent kinase 10)
- CD27 (CD27 molecule)
- CPNE3 (copine 3)
- SYK (spleen associated tyrosine kinase)
- CTSL (cathepsin L)
- AOX1 (aldehyde oxidase 1)
- EHD1 (EH domain containing 1)
- CCNC (cyclin C)
- NPAS2 (neuronal PAS domain protein 2)
- ZNF83 (zinc finger protein 83)
- DTL (denticleless E3 ubiquitin protein ligase adapter)
- IFT122 (intraflagellar transport 122)
- NRG1 (neuregulin 1)
- ARIH1 (ariadne RBR E3 ubiquitin protein ligase 1)
- BDH2 (3-hydroxybutyrate dehydrogenase 2)
- ITGA6 (integrin subunit alpha 6)
- CMPK1 (cytidine/uridine monophosphate kinase 1)
- ARID5B (AT-rich interaction domain 5B)
- TAX1BP1 (Tax1 binding protein 1)
- ATXN10 (ataxin 10)
- ANXA11 (annexin A11)
- CHML (CHM like Rab escort protein)
- CD8B (CD8 subunit beta)
- MAP2K2 (mitogen-activated protein kinase kinase 2)

Down-regulated or lower (59):
ABCC6 ACO2 AK2 AMOT AP3S2 ARHGAP19 ARHGAP22 ARHGEF6 ASB1 ATP5MJ BAD BTN3A1 C2CD2 C2CD2L CAPNS1 CAPRIN1 CD84 CDKL5 CENPA CIB2 CLN5 COLQ CPA2 CRIM1 DAXX
DCAF8 DRD1 EGFR GAPDH GATA3 GPATCH3 HDLBP HROB LSR MCOLN1 MYL9 NALF2 NOSIP NR3C1 OXCT1 PRUNE1 PSME2 PTMA PXN RPN1 SIGLEC8 SPICE1 TFDP1 TIMM17B WDR26
ZC2HC1C ZNF783 ZNF787 ZNF79 ZNHIT2 ZNHIT3 ZNHIT6 ZSCAN12 ZYX

Gene list: CPC006 SW620 6H-teniposide-1.25
